Organism: Homo sapiens
Source: Harmonizome dataset CMAP Signatures of Differentially Expressed Genes for Small Molecules
Set type: small molecule perturbation
Association: gene-small molecule associations by differential expression of gene following small molecule perturbation
Measurement: gene expression by microarray

Increased expression (99):
AFF4 AMBRA1 ANKMY1 ATP11A AURKA BCKDHA BMP6 BMPR1A CATSPERZ CD68 CDC14A CDV3 CENPO CHCHD7 CLCA1 CLCN7 CSF1R DCAF1 DCAF11 DIMT1 EPS8L1 ERN2 FBXO42 FBXW7 FCF1
FGFR2 FLJ11292 FOXO1 GLYR1 GMPR GRK2 GSTT4 HABP4 HAUS5 IFT54 IGHA1 IGKV3-20 IL11 IL27RA IQCE JUN KCNAB1 KDM6B KIAA0930 KLF3 KLHL36 KLK10 KYNU LSM14A LYPD1
MBTD1 MC3R MCM4 MEF2D MOCS1 MSH3 NFKB2 NKX3-2 NNMT NRG2 OPA3 OVGP1 OXLD1 PCYT2 PDAP1 PHF20L1 PHF3 PLD3 PRKAG2 QSER1 RAB27B RAB6A RARA RARRES2 RDH11
RNF126P1 RPL23AP32 SLC20A2 SLC41A3 SLC48A1 SMAD5 SPATS2L STC1 SUGP1 SYDE1 SYMPK TBC1D9 TRPV1 USP5 UTRN VPS33A VWA8 WDR1 WDR18 WT1 ZEB1 ZNF222 ZNF614 ZNF778

Decreased expression (98):
HSPA4L CCS ENO2 KLC2 BBOF1 SPEG PPP3R1 SLC4A3 MFGE8 HOXB9 KBTBD4 RAB17 VPS11 DBF4B PRSS16 CAMTA2 MMACHC PARP16 PDZK1 GRPR STK16 DUSP8 THAP7 TNFSF13 MAGEF1
CBY1 MICAL3 FOXC1 LY6G5C AKR1C2 FPGS TPK1 CSNK1G3 PLSCR4 PYCR3 PIP5K1C SH2D2A DMTN SYTL2 ELAVL2 CENPQ SLC35F6 OAS3 GPALPP1 TRMT2A XYLT2 DNAJC28 UNKL FBRS SUV39H1
ZNF276 WDR91 SLC39A7 NDE1 DECR2 DNAJC3 LRRC8E IFT22 SNPH TFF2 MFSD12 OCLN TRPM4 PRRG2 ATG2B SDC3 TSPYL2 ZFYVE16 ARFGAP1 XPNPEP3 ABTB2 FBXL15 ARMC6 USP21 PPDPF
AMT VEGFB POMT2 PTPRR PLXNA3 RUNX1-IT1 PIGL GPATCH2L ESM1 PECR CLASP1 AEN PLEKHM2 KRT8P12 INSIG2 KDM5C FUT1 MOXD1 NUDT2 PIM2 GTPBP2 FLCN PLA2G15

Set: gallamine triethiodide-2059
